Organism: Homo sapiens
Source: Enrichr library LINCS L1000 Chem Pert
Set type: genes differentially expressed after treatment with a drug or compound
Resource: https://clue.io/

Up-regulated or higher (47):
- COX17 (cytochrome c oxidase copper chaperone COX17)
- PDIA5 (protein disulfide isomerase family A member 5)
- NQO1 (NAD(P)H quinone dehydrogenase 1)
- FOS (Fos proto-oncogene, AP-1 transcription factor subunit)
- SGCB (sarcoglycan beta)
- MX2 (MX dynamin like GTPase 2)
- SERPINA3 (serpin family A member 3)
- CXCL3 (C-X-C motif chemokine ligand 3)
- SKAP2 (src kinase associated phosphoprotein 2)
- GRAMD1C (GRAM domain containing 1C)
- ADGRG6 (adhesion G protein-coupled receptor G6)
- GPM6B (glycoprotein M6B)
- ASPM (assembly factor for spindle microtubules)
- CXCL8 (C-X-C motif chemokine ligand 8)
- CENPE (centromere protein E)
- STEAP1 (STEAP family member 1)
- IDH2 (isocitrate dehydrogenase (NADP(+)) 2)
- PTGS1 (prostaglandin-endoperoxide synthase 1)
- SERPINI1 (serpin family I member 1)
- DLGAP5 (DLG associated protein 5)
- CDKN3 (cyclin dependent kinase inhibitor 3)
- TARBP1 (tRNA guanosine 2 -O-methyltransferase TARBP1)
- RAB29 (RAB29, member RAS oncogene family)
- CXCL12 (C-X-C motif chemokine ligand 12)
- UBE2L6 (ubiquitin conjugating enzyme E2 L6)
- ELOVL2 (ELOVL fatty acid elongase 2)
- GATM (glycine amidinotransferase)
- PCK1 (phosphoenolpyruvate carboxykinase 1)
- TYRP1 (tyrosinase related protein 1)
- KIF14 (kinesin family member 14)
- LYPD1 (LY6/PLAUR domain containing 1)
- CCL20 (C-C motif chemokine ligand 20)
- PLK1 (polo like kinase 1)
- HMMR (hyaluronan mediated motility receptor)
- PFKP (phosphofructokinase, platelet)
- ANPEP (alanyl aminopeptidase, membrane)
- TNFAIP6 (TNF alpha induced protein 6)
- CENPA (centromere protein A)
- H1-10 (H1.10 linker histone)
- PIR (pirin)
- KIF20A (kinesin family member 20A)
- RPS11 (ribosomal protein S11)
- CSRP1 (cysteine and glycine rich protein 1)
- AURKA (aurora kinase A)
- PEX11A (peroxisomal biogenesis factor 11 alpha)
- MATN2 (matrilin 2)
- CXCL1 (C-X-C motif chemokine ligand 1)

Down-regulated or lower (30):
CCND2, SPP1, STK39, JAG1, SLC25A13, MPO, PIP, JUN, THBS2, SLC16A1, IGL, EPCAM, CADM1, ASPN, DKK3, EGR1, COL10A1, KRT18, DDX17, SPINK2, KLF4, FAS, SLC1A1, EGR2, MYLK,
EGFR, MMP12, SMAD7, SERPINE1, DST

Gene list: LJP006 MCF7 3H-AZD-7762-0.37
